Organism: Homo sapiens
Source: Enrichr library LINCS L1000 Chem Pert
Set type: genes differentially expressed after treatment with a drug or compound
Resource: https://clue.io/

Up-regulated or higher (31):
- ANAPC5 (anaphase promoting complex subunit 5)
- ARHGAP6 (Rho GTPase activating protein 6)
- ATP2B3 (ATPase plasma membrane Ca2+ transporting 3)
- ATP8A2 (ATPase phospholipid transporting 8A2)
- B3GNT3 (UDP-GlcNAc:betaGal beta-1,3-N-acetylglucosaminyltransferase 3)
- BZW1 (basic leucine zipper and W2 domains 1)
- CCKAR (cholecystokinin A receptor)
- COPS8 (COP9 signalosome subunit 8)
- DKK3 (dickkopf Wnt signaling pathway inhibitor 3)
- EDA2R (ectodysplasin A2 receptor)
- GNG5 (G protein subunit gamma 5)
- GUF1 (GTP binding elongation factor GUF1)
- HFE (homeostatic iron regulator)
- IGFBP1 (insulin like growth factor binding protein 1)
- IGFBP2 (insulin like growth factor binding protein 2)
- IMPG1 (interphotoreceptor matrix proteoglycan 1)
- ITSN1 (intersectin 1)
- MPP3 (MAGUK p55 scaffold protein 3)
- NOX1 (NADPH oxidase 1)
- NR4A2 (nuclear receptor subfamily 4 group A member 2)
- PDIA6 (protein disulfide isomerase family A member 6)
- PIH1D1 (PIH1 domain containing 1)
- PKLR (pyruvate kinase L/R)
- PPP1CC (protein phosphatase 1 catalytic subunit gamma)
- PPP1R12B (protein phosphatase 1 regulatory subunit 12B)
- PTGES (prostaglandin E synthase)
- PTMA (prothymosin alpha)
- RGS5 (regulator of G protein signaling 5)
- RPL31 (ribosomal protein L31)
- SLC3A2 (solute carrier family 3 member 2)
- TRAM2 (translocation associated membrane protein 2)

Down-regulated or lower (40):
- AAGAB (alpha and gamma adaptin binding protein)
- ADAP2 (ArfGAP with dual PH domains 2)
- AFF1 (ALF transcription elongation factor 1)
- ALG12 (ALG12 alpha-1,6-mannosyltransferase)
- ALOX5AP (arachidonate 5-lipoxygenase activating protein)
- AMPD3 (adenosine monophosphate deaminase 3)
- ANKRA2 (ankyrin repeat family A member 2)
- ARHGAP35 (Rho GTPase activating protein 35)
- ATF4 (activating transcription factor 4)
- ATF5 (activating transcription factor 5)
- ATP2A3 (ATPase sarcoplasmic/endoplasmic reticulum Ca2+ transporting 3)
- ATP5PO (ATP synthase peripheral stalk subunit OSCP)
- ATP9A (ATPase phospholipid transporting 9A)
- BAD (BCL2 associated agonist of cell death)
- BCKDHB (branched chain keto acid dehydrogenase E1 subunit beta)
- CDC14A (cell division cycle 14A)
- CDC42BPA (CDC42 binding protein kinase alpha)
- CENPC (centromere protein C)
- CLIP1 (CAP-Gly domain containing linker protein 1)
- COCH (cochlin)
- COL19A1 (collagen type XIX alpha 1 chain)
- COPZ2 (coat protein complex I subunit zeta 2)
- DKC1 (dyskerin pseudouridine synthase 1)
- DLEC1 (DLEC1 cilia and flagella associated protein)
- EDA (ectodysplasin A)
- EML3 (EMAP like 3)
- FPGT (fucose-1-phosphate guanylyltransferase)
- GOLGA6A (golgin A6 family member A)
- HAGH (hydroxyacylglutathione hydrolase)
- HEMK1 (HemK methyltransferase 1, mitochondrial release factors N(5)-glutamine)
- HFE (homeostatic iron regulator)
- HLTF (helicase like transcription factor)
- LMO4 (LIM domain only 4)
- LSM14A (LSM14A mRNA processing body assembly factor)
- OGFOD2 (2-oxoglutarate and iron dependent oxygenase domain containing 2)
- PTPN21 (protein tyrosine phosphatase non-receptor type 21)
- RALGDS (ral guanine nucleotide dissociation stimulator)
- RIDA (reactive intermediate imine deaminase A)
- RNMT (RNA guanine-7 methyltransferase)
- SLF2 (SMC5/6 complex localization factor 2)

Gene set: CPC001 HA1E 24H-leflunomide-10.0
